CRCGN016_MCF10A.WT.HP_24H:E24
Homo sapiens, Harmonizome dataset Carcinogenome Chemical Perturbation Carcinogenicity Signatures

o,o-dimethyl s-[(4-oxo-1,2,3-benzotriazin-3(4h)-yl)methyl] dithiophosphate 11.32 um perturbation at 24 h in MCF10A.WT.HP (Carcinogenome)

Set type: small molecule perturbation
Association: gene-small molecule perturbation associations by differential expression of gene following small molecule perturbation
Measurement: gene expression by L1000 assay

Increased expression (18):
MCOLN1, CASP2, LGMN, MELK, CTNNAL1, TIAM1, CEPT1, COMP, NUTF2, MSRA, PNPLA6, SSR3, DENND2D, MAGI1, HS3ST2, TCFL5, SIGLEC1, MTA2

Decreased expression (28):
MSMO1, HMG20B, BASP1, HOXA5, POLR2I, S100A8, SLC5A6, TLK2, SNCA, ACAA1, PIK3C2B, ARID4B, CANT1, KDM3A, ALDOC, COX6B1, ERC1, TNFRSF9, GPATCH1, FAAP24, TBCB, NRIP1, TALDO1, APMAP, FAM169A,
TIMM9, CACNA2D3, TIMP1
